Set: myricitrin
Species: Homo sapiens
Database: Harmonizome dataset LINCS L1000 CMAP Chemical Perturbation Consensus Signatures
Description: A glycosyloxyflavone that consists of myricetin attached to a alpha-L-rhamnopyranosyl residue at position 3 via a glycosidic linkage. Isolated from Myrica cerifera, it exhibits anti-allergic activity. (Chemical Entities of Biological Interest Ontology, CHEBI_70082)
Set type: small molecule perturbation
Association: gene-small molecule associations by differential expression of gene following small molecule perturbation
Measurement: gene expression by L1000 assay

Decreased expression (1):
CASP10
